KAT8
Homo sapiens, Harmonizome dataset LINCS L1000 CMAP CRISPR Knockout Consensus Signatures

K(lysine) acetyltransferase 8. This gene encodes a member of the MYST histone acetylase protein family. The encoded protein has a characteristic MYST domain containing an acetyl-CoA-binding site, a chromodomain typical of proteins which bind histones, and a C2HC-type zinc finger. Multiple transcript variants encoding different isoforms have been found for this gene. [provided by RefSeq, Feb 2012] (NCBI Entrez Gene Database, 84148)

Link: https://ncbi.nlm.nih.gov/gene/84148
Set type: gene perturbation
Association: gene-gene associations by differential expression of gene A following perturbation of gene B
Measurement: gene expression by L1000 assay

Increased expression (250):
GPM6B, TFF3, S100P, TENT5A, TFF1, CDH1, FCGBP, KIF5C, CD93, NTRK2, MSX1, GRIA2, PTCH1, FXYD3, ACKR3, INSR, TCN1, NEBL, KDM3A, F13A1, ANOS1, HEY1, PLP1, ARL4A, IFI27,
PODXL, CXCL14, EGR1, CD99, CH25H, BEX1, TSPAN8, SERINC5, IFI44L, ISG15, EDNRB, ZC3HAV1, COL15A1, NID1, CEACAM1, MATN2, COL14A1, RBBP4, MX1, FERMT1, BMP2, GPC3, CEACAM5, DCTN4, SRSF1,
ASCL1, STC1, LAMA4, OLFM1, EPCAM, MEN1, EMP2, AKR1B10, KLF6, ALOX5AP, DHRS2, GAB2, CYBA, NFATC3, PTPRZ1, SERPINA1, CXADR, ID1, CASP2, PCSK1, PTPRN2, RAMP3, HSPB8, FRZB, RELB,
WFDC1, CFD, HLA-DRA, IVNS1ABP, EGR2, MGP, LY6D, ID2, CANX, AKAP8, TAF9B, ZDHHC6, PRDX2, GPX2, MYOF, SNAP25, SORD, ABCG2, AHNAK, MAN1A1, GPER1, PALLD, ELF1, RAB25, KLF5,
RNASET2, CRISPLD2, ARHGEF3, ADGRG2, ITGA6, MARCKS, SLC39A6, ANGPT2, RASA4, MX2, NLGN4X, SET, GNA13, EGR3, COBL, TAC1, PNN, SVIL, AFF1, FLNB, PLCB1, EXOC5, RGS10, THBD, SELE,
CALCA, COL21A1, HLA-DPA1, IFIT1, EIF2S3, RGCC, FZD5, KRT19, PRNP, WASF2, ABCA1, HOMER2, FYN, ITPRID2, ALDH18A1, ACTG2, ERAP2, CXCL8, TP63, GPATCH8, SYBU, APOLD1, WFDC2, ATP1A1, HDAC1,
SPATS2L, VWF, PARP4, CXCL5, CHRDL1, SRSF6, MYLK, CDA, SERTAD2, TMEM100, AGR2, ECPAS, HTATIP2, OGA, BCAS1, HSPD1, FGF13, TGFBR3, HEPH, SERPINB4, PCSK5, SLC26A3, IRAK1, PSAT1, LGALS13,
RIOX2, PPARG, F8, CPE, MID1, KLF4, SORL1, MAP4K4, TMEM176B, GPA33, UBR5, MXI1, EPB41L3, TCTA, ENPP2, PTBP3, NDRG1, LGALS3BP, DST, FMOD, KRT20, PER2, SYNM, SH3YL1, SCAMP1,
S100A11, SPINK1, AKAP12, CARMIL1, HSPA5, CSTB, PFKL, ABCG1, SEMA3B, TRH, SHTN1, SPARCL1, RBM5, CRK, LASP1, MYH11, IARS1, CLEC2B, SCUBE2, MFAP4, HSP90B1, RET, CLIC5, ITIH5, PDE4B,
EIF5, FAM107A, ST6GALNAC2, ENPP4, NR4A2, PLEKHB1, USP7, BZW1, NCOA6, LSM5, LAMA2, PMP2, PELI1, SLC16A6, TJP2, OLFML3, UBE2E3, IL1R2, TFAP2C, ADIRF, PUF60, SLC7A11, CALML3, E2F2, COPA

Decreased expression (250):
AMIGO2, ATP6V1D, PRKAR2B, TIMM22, CD9, CXCL9, MMP9, WDR7, HTRA1, S100A8, SSBP2, CHI3L1, TNNT1, CYP1B1, WT1, VTCN1, GOLT1B, FXYD2, PXDN, CXCL10, VPREB3, PCK1, GBE1, IDO1, CRISP3,
POU2AF1, CXCL11, LTF, BLNK, SLC38A1, IPO13, TFPI2, RGS4, CILP, CD52, MXRA7, MMP1, S100A9, ELK3, BASP1, DCXR, MMP7, NNMT, BTF3P11, DNAJA3, PCCB, CTSD, HBD, CCL5, SERPINE2,
IARS2, HS2ST1, HOXB2, GPNMB, MICAL2, SLC5A6, NUSAP1, TCEAL9, TUBA1A, ABCC4, G0S2, CIAO3, ZFPM2, ANPEP, ABCC5, ZFP36L1, PRKCI, LDOC1, FADS3, GADD45A, DSE, TXNDC9, THBS1, TPST2, EMX2,
PTK2B, PNMA2, KRAS, GGT1, MT1E, NFE2, GUCY1A1, HOPX, RNF167, PLIN1, RGL1, SC5D, MS4A1, DGKZ, REXO2, CYB5A, LYN, CD22, SPINK2, OAT, SLC4A2, LSP1, SRGN, PLAAT4, GALNT1,
IDH2, ATP13A3, TNFAIP8, CHEK2, PEG10, CD8A, ZNF395, PHACTR2, UCHL1, KMO, SCPEP1, PLBD1, H1-0, UROD, IKBKE, RASGRP1, PXDC1, GCAT, FZD2, KCTD12, ABCA2, TSPOAP1, ALDH1A1, CPSF4, RECQL,
SMAD7, SLC3A1, ADH1B, NMU, GZMK, NSL1, GUSB, BET1, VPS4B, MOK, LCN2, SUPV3L1, ALDH2, ISYNA1, TCIRG1, TMEM165, TRIB2, MYH10, GLYAT, FASN, THBS2, SMYD3, ALDH8A1, TM7SF2, EHD2,
PLAAT3, FPR3, DAPK1, CRYM, DEPP1, C6, RRAGA, WASF1, KLRB1, PKD2, RAB11FIP2, PBLD, TRAPPC6A, FN1, CTBP2, C3, DEGS1, NUPR1, TUBB6, ECM1, EMP3, FST, SH3BGRL, SYNGR3, PTPRCAP,
VCAM1, TMEM126B, GAS1, RAB13, PTPRD, SGK1, ZBTB20, PLCH1, PITX3, ZNF512B, SPRED2, PPP1R1A, FTH1, CCDC198, MYBL1, COMT, LDHB, CXCL13, RANGAP1, SMURF2, CLIC3, LRRC15, MRPS28, SRC, NRGN,
APMAP, CD81, KRT7, FJX1, TEX30, GLIPR1, GNAS, ADIPOQ, GGH, CD19, ZSCAN18, VAMP1, EPHB4, TSPAN4, CD84, G6PD, PLXNB2, HSD11B1, BANK1, VEGFC, SLC38A4, IFT27, ADAM9, ELOVL5, NPY,
IL32, IGLL1, SLC6A12, FMO3, LY6E, SLC17A3, BICC1, TTC38, REG1A, LYRM4, KYAT3, CEP57, SAMD4A, HAUS3, RNF115, KDSR, CASP10, LGALS2, COMP, SLC25A14, CYRIB, MCUB, NLRP2, MLF1, PPP1R13B
